# Methyltransferases Mll1 Cooperate Meningioma-1 GSE76747 1

Organism: Homo sapiens
Source: Enrichr library RNAseq Automatic GEO Signatures Human
Set type: genes differentially expressed between conditions of a GEO RNA-seq study

Up-regulated or higher (250):
A2M, ABCG1, ABLIM3, AC006445.6, AC006539.2, AC008522.1, AC009413.2, AC016712.2, AC016739.2, AC068137.13, AC092638.2, AC099535.4, AC108039.1, ADAM23, ADGRE1, AF131215.1, AFAP1L1, AL135787.1, ALDH1L2, ANGPTL2, ANXA2, ARHGEF10L, ARHGEF25, ARHGEF5, ARMCX2,
ATP1B1, AZIN2, BAG3, BGN, BLNK, BTF3L4P3, BTF3P7, CA12, CA2, CARD11, CASP5, CAV1, CCL8, CCN5, CD14, CD163, CD163L1, CDC42BPA, CHSY3, CLDN7, CNN3, COL12A1, COL1A1, COL1A2, COL5A1,
COL6A1, COL6A2, COL6A3, CRYAB, CRYBB1, CSF1, CTB-85P21.1, CTD-2061E19.1, CTD-2620I22.2, CYP1B1, DDR2, DLX5, DPYSL3, DTX1, EEF1A1P10, EEF1A1P12, EEF1A1P15, EEF1A1P24, EEF1A1P5, EEF1A1P7, EEF1B2P2, EIF2S2P4, EIF3EP1, EIF3LP3, EIF5P1,
EMC2, EPB41L1, EPHB2, EPS8, F2RL1, FAM111B, FAM8A3P, FARP1, FBLN5, FBN1, FLNC, FOLR2, FRMD4B, FTH1P2, FXYD6, FZD8, GAPDHP29, GAS1, GNG11, GPC4, GPR137B, GPR34, H1-0, HNRNPKP1, HOXB5,
HOXB7, HSP90B2P, HSPD1P2, HSPE1P9, IFIT1, IL18, ISLR, ISM1, JAKMIP2, LA16C-60G3.7, LACC1, LAMA3, LGALS3BP, LILRA6, LIPA, LOX, LPAR6, MAF, MAML2, MAPK13, MATN2, MYL6P5, MYO1D, MYRF, NCKAP1,
NID2, NPM1P37, NPR2, NRP2, OAS3, P2RY14, P4HA2, PA2G4P1, PCSK6, PDGFRA, PDIA3P1, PGK1P2, PI4K2A, PIR, PKMP1, PLA2G7, PLXNA2, PNMA8B, POSTN, PPIAP22, PROKR1, PROS1, PRRX1, PRXL2A, PTMS,
PTPRK, PVALB, RAB42, RAD23BP2, RNASE1, RP1-4G17.5, RP1-95L4.4, RP11-1029M24.1, RP11-147K6.2, RP11-166J22.1, RP11-204K16.1, RP11-214N15.5, RP11-215P8.1, RP11-229A12.2, RP11-265B8.5, RP11-28P17.3, RP11-305L7.5, RP11-313E4.1, RP11-329A14.2, RP11-343B5.1, RP11-369G6.2, RP11-389O22.4, RP11-416L21.2, RP11-438L7.3, RP11-447H19.1,
RP11-468E2.1, RP11-51O6.1, RP11-52I18.1, RP11-538P18.1, RP11-697N18.1, RP11-77P16.1, RP11-85G20.2, RP11-8J9.5, RP3-486I3.4, RP4-803A2.1, RP5-837J1.1, RPL10L, RPL10P1, RPL17P20, RPL17P51, RPL24P4, RPL29P24, RPL3P2, RPL4P3, RPL4P4, RPL5P29, RPL7AP66, RPL7P11, RPL7P5, RPLP0P6,
RPS15AP25, RPS23P7, RPS4XP17, RPS4XP21, RPS4XP6, RPSAP28, RPSAP31, RPSAP53, SCAMP5, SCN1B, SDC3, SGCE, SGTB, SIGLEC17P, SLAMF8, SLC4A4, SLC7A8, SLCO2B1, SMARCE1P3, SMO, SNCA, SNX18P14, SNX6, SPP1, SRPX,
ST13P18, STK10, SUCLG2P2, SYNE1, TBL1Y, TBX15, TBX18, TCN1, TFAP2C, TGFBI, TMEM163, TMEM273, TNS1, TRIM47, TSC22D1, TUBA1A, TUBAP2, TUBB2A, TUBB3, TXLNB, UBBP1, VDAC1P3, WLS, XPNPEP2, ZNF532

Down-regulated or lower (249):
DPY19L3, ZBTB16, RABL6, UCK2, ALKBH7, GNA15, RNF126, TENT4A, SINHCAF, ELANE, NHERF1, SCCPDH, INAFM1, DEAF1, IGLC3, LPO, CTD-3092A11.1, MPO, P2RY8, CITED4, PLPPR3, CYBA, B4GALT5, SEPTIN5, WDR27,
RUNX1, MEGF9, RP5-864K19.6, GOLGA8N, SLC35E2A, C8orf82, SMG1P3, OR8R1P, ZMYND8, BRD3, ARHGAP11B, SERP1, IRF2BP1, SMIM24, LRRC37A4P, LTK, FBXL19, CHML, MIF, REX1BD, RAVER1, MROH6, ERLIN1, SLC15A2, ZC3HAV1,
ADGRG3, FBXW12, PALM, PRSS57, RP11-701H24.9, INO80B-WBP1, IGLV2-11, UQCRFS1P1, LYL1, SEPTIN6, KCNQ5, DOT1L, RP11-108O10.8, RASGRP2, CD38, SRGN, IRF8, GOLGA8M, EPB41L2, CTDP1, RAB40C, GSE1, RP5-1061H20.3, RAB43, IGFBP2,
SPDYE9, TTN, DDX11, CAPN15, RP11-729L2.2, CCDC88C, CYP3A7-CYP3A51P, TMEM160, SPN, PASK, MTSS2, ORAI2, NLRC5, LTB4R2, FRAT1, TRIM71, IRS2, KBTBD11, MLXIPL, TPGS1, BCR, RP11-497H16.5, TCF3, HDAC4, TENT5A,
ZNF598, STAT5B, MAZ, ANTKMT, INMT-MINDY4, S1PR4, MZT2B, SYT16, CORO2A, SAMD11, EP400, MYB, PCNT, RNF103-CHMP3, GYS1, EDEM1, MTA1, DACH1, KIAA1958, IGHG1, TGFBRAP1, BDH1, MAVS, CEBPD, RNASEH2C,
SMARCA2, UBE2S, ITM2C, NUCB2, DDT, CLEC11A, RP11-632K20.7, TOR4A, NDUFB9, TAF4, SLC38A10, MEF2D, EXOSC6, MTRFR, PIWIL4, MOGS, LYST, BAHCC1, BCL11A, ITM2A, SLC26A8, ZNRF1, SLC35F2, GFI1, ZNF787,
RAB27A, HS3ST3B1, SAXO6, PM20D2, HSH2D, NR2F6, MSH5, RP11-958N24.1, FUT4, KMT2D, MIB1, DND1P1, TBC1D24, SERPINB1, IGHV3-23, RETN, RP11-140L24.4, CCDC85B, CTC-432M15.3, ZNF70, VPS13A, TRAPPC5, ANKRD61, GABRB3, AQP9,
GPR75-ASB3, PHKA2, GOLGA8IP, KDM5B, EMILIN1, TUT4, KDM1A, IGLV2-23, HIP1, BSG, TRIR, NUP210, SMN1, ACAP3, TNRC18, NMUR1, STAG3L2, WHAMMP3, TTC3, AP5B1, FSTL3, EZH2, PLIN5, PILRB, P4HB,
ZNF444, CCP110, TSHR, ERG, IGLV1-40, AC026348.1, RAI1, WDR90, ARHGEF18, PLAC8, RREB1, MAPK14, TBC1D8, SCAND1, ZNF628, CDK6, CST7, SLC17A9, AZU1, CTB-75G16.1, CHSY1, MSRB3, CICP27, BAZ1A, FOXK1,
AKAP9, REPIN1, PTPRCAP, H2AX, STAG3L3, XBP1, ZNRF2P1, SYNGR1, TRIM14, RAB33A, DIPK1B, RP1-179N16.3, KCNG2, POLD1, EID3, LDHAP2, PDE3B, RP11-20I23.3, PIEZO1, RP11-162P23.2, PDE4D, TSPOAP1, S1PR3, SLC39A3

Study: GSE76747
